Organism: Homo sapiens
Source: Enrichr library LINCS L1000 Chem Pert
Set type: genes differentially expressed after treatment with a drug or compound
Resource: https://clue.io/

Up-regulated or higher (61):
- ADRA2A (adrenoceptor alpha 2A)
- ADRA2B (adrenoceptor alpha 2B)
- ADRB3 (adrenoceptor beta 3)
- ALG8 (ALG8 alpha-1,3-glucosyltransferase)
- ALMS1 (ALMS1 centrosome and basal body associated protein)
- ANXA7 (annexin A7)
- APOBEC3A (apolipoprotein B mRNA editing enzyme catalytic subunit 3A)
- APOBEC3B (apolipoprotein B mRNA editing enzyme catalytic subunit 3B)
- ARFIP1 (ARF interacting protein 1)
- ASMT (acetylserotonin O-methyltransferase)
- BTBD2 (BTB domain containing 2)
- BUB1 (BUB1 mitotic checkpoint serine/threonine kinase)
- CCT8 (chaperonin containing TCP1 subunit 8)
- CR2 (complement C3d receptor 2)
- CROCCP3 (CROCC pseudogene 3)
- CYP1A2 (cytochrome P450 family 1 subfamily A member 2)
- CYP2E1 (cytochrome P450 family 2 subfamily E member 1)
- CYTH1 (cytohesin 1)
- EDA2R (ectodysplasin A2 receptor)
- FAH (fumarylacetoacetate hydrolase)
- GRM5 (glutamate metabotropic receptor 5)
- HUNK (hormonally up-regulated Neu-associated kinase)
- IDH3A (isocitrate dehydrogenase (NAD(+)) 3 catalytic subunit alpha)
- IGFBP1 (insulin like growth factor binding protein 1)
- IL12A (interleukin 12A)
- INF2 (inverted formin 2)
- ING1 (inhibitor of growth family member 1)
- INPP5B (inositol polyphosphate-5-phosphatase B)
- INTS9 (integrator complex subunit 9)
- IRF5 (interferon regulatory factor 5)
- ITGA7 (integrin subunit alpha 7)
- ITGA8 (integrin subunit alpha 8)
- KCNK15 (potassium two pore domain channel subfamily K member 15)
- KIAA0509
- KLHL35 (kelch like family member 35)
- LAP3 (leucine aminopeptidase 3)
- LGI1 (leucine rich glioma inactivated 1)
- MFNG (MFNG O-fucosylpeptide 3-beta-N-acetylglucosaminyltransferase)
- NAV2 (neuron navigator 2)
- NPAS1 (neuronal PAS domain protein 1)
- NPAS2 (neuronal PAS domain protein 2)
- NPEPL1 (aminopeptidase like 1)
- P2RY14 (purinergic receptor P2Y14)
- P2RY2 (purinergic receptor P2Y2)
- PCM1 (pericentriolar material 1)
- PDE4DIP (phosphodiesterase 4D interacting protein)
- PLD1 (phospholipase D1)
- PTPRJ (protein tyrosine phosphatase receptor type J)
- RBCK1 (RANBP2-type and C3HC4-type zinc finger containing 1)
- REEP4 (receptor accessory protein 4)
- RELB (RELB proto-oncogene, NF-kB subunit)
- RPA1 (replication protein A1)
- RREB1 (ras responsive element binding protein 1)
- TAF6 (TATA-box binding protein associated factor 6)
- TBC1D1 (TBC1 domain family member 1)
- TRAPPC3 (trafficking protein particle complex subunit 3)
- TRIM13 (tripartite motif containing 13)
- WDR7 (WD repeat domain 7)
- WNT7A (Wnt family member 7A)
- WSB2 (WD repeat and SOCS box containing 2)
- YRDC (yrdC N6-threonylcarbamoyltransferase domain containing)

Down-regulated or lower (30):
TMCO1 COG7 CD86 TFAP2A COLGALT2 CD8A ATF6 FDFT1 AHNAK PAPPA2 DDX18 TRMT5 MIF ABHD4 CALU CARMIL1 BNC2 SZRD1 CREB3L1 TFDP1 CLDN7 GPRASP3 BAG4 FAM149B1 BBS4
CCL5 ERAP1 CNPPD1 AKR1B1 CD24

Gene set: CPC004 HCC515 6H-naltrexone hydrochloride-10.0
